BB-32-IZ10_10uM
Homo sapiens, Harmonizome dataset NIBR DRUG-seq U2OS MoA Box Gene Expression Profiles

Dose=10uM (Novartis)

Set type: drug perturbation
Association: gene-drug perturbation associations by differential expression of gene following drug perturbation
Measurement: gene expression by RNA-seq

Increased expression (90):
SCD, RPS15, RPS9, COX8A, COX5B, PHPT1, RPS5, CST3, FAU, FASN, RPL18A, HSPB1, SREBF1, ABCG1, C19orf33, LGALS1, SCAND1, SSR4, MFAP2, NDUFB7, NDUFA11, GAPDH, RPL28, S100A9, RPLP2,
CDC20, KRT17, RPLP1, TIMP1, UBA52, HSD17B10, GSTP1, ROMO1, VPS28, COX6B1, RPS10, HCFC1R1, URGCP-MRPS24, MZT2B, C12orf57, EIF4EBP1, FADS2, APRT, BLOC1S1, RPL15, SELENOM, NDUFB11, NME1-NME2, IFITM3, LPCAT3,
SLC3A2, UBB, RNASEK, RPL18, PAFAH1B3, CCNI, UPP1, RPL13A, MUC16, MDK, ECI1, COMMD4, RNF181, SNRPB, S100A6, SERF2, TUFM, AURKAIP1, DHCR7, ELOB, RPL37A, AP2S1, RPS27, ATP6V0B, CSF3,
YIF1A, MZT2A, PTOV1, RHOG, UQCR11, DDIT4, TRMT112, TSPO, METRN, RABAC1, TMSB10, BLVRB, BOP1, NDUFS8, MVP

Decreased expression (30):
- TTL (tubulin tyrosine ligase)
- LUC7L3 (LUC7 like 3 pre-mRNA splicing factor)
- SRP9 (signal recognition particle 9)
- COTL1 (coactosin like F-actin binding protein 1)
- NAA35 (N-alpha-acetyltransferase 35, NatC auxiliary subunit)
- HNRNPD (heterogeneous nuclear ribonucleoprotein D)
- CAPN2 (calpain 2)
- INPP1 (inositol polyphosphate-1-phosphatase)
- STK4 (serine/threonine kinase 4)
- UBXN4 (UBX domain protein 4)
- PCBP1 (poly(rC) binding protein 1)
- GTF2H1 (general transcription factor IIH subunit 1)
- PPP2R2C (protein phosphatase 2 regulatory subunit Bgamma)
- GALNT10 (polypeptide N-acetylgalactosaminyltransferase 10)
- FN3KRP (fructosamine 3 kinase related protein)
- MTUS1 (microtubule associated scaffold protein 1)
- ACTG1 (actin gamma 1)
- COLEC11 (collectin subfamily member 11)
- GNB1 (G protein subunit beta 1)
- RBBP8 (RB binding protein 8, endonuclease)
- GOLPH3L (golgi phosphoprotein 3 like)
- EIF4G2 (eukaryotic translation initiation factor 4 gamma 2)
- MAPK6 (mitogen-activated protein kinase 6)
- DCAF1 (DDB1 and CUL4 associated factor 1)
- SNX4 (sorting nexin 4)
- BICD2 (BICD cargo adaptor 2)
- DPP8 (dipeptidyl peptidase 8)
- TOMM5 (translocase of outer mitochondrial membrane 5)
- SRSF2 (serine and arginine rich splicing factor 2)
- CUTC (cutC copper transporter)
